Gene list: GSE183041 1 V 0 CISPLATIN HUMAN (part 2 of 2)
Species: Homo sapiens
Database: Enrichr library RummaGEO DrugPerturbations 2025
Study: GSE183041
Set type: genes differentially expressed after treatment with a drug or compound
Resource: https://rummageo.com/

Down-regulated or lower, continued:
CLSTN1, NES, CABYR, CHRNA4, PLK2, TPD52L2, CCND1, RASGRP3, LTN1, AGTPBP1, SYT12, CFAP161, NEFL, PLD6, KAZN, NR4A1, ADGRA2, SDC4, KHDRBS1, RAI14, WIF1, RICTOR, LAMB1, RCAN2, NRIP3,
PCDH7, SKIL, SNRPA1, TFDP1, USP21, WDR75, SYT4, LOXL2, ZNF215, STX7, NSMF, EGLN3, RGCC, CENATAC, ZNF251, ZIC4, ARL3, ZC3H15, WNK1, FILIP1, MDFI, SDK2, FKBP14, SMPD4, SNRPF,
RAB4A, ADAMTS7, USP2, CUL4A, MOGAT3, VMA21, DMD, NID1, INA, PIANP, COASY, RECK, TRDMT1, RGS9BP, PLK4, TMBIM1, INTS8, WNT10B, TOMM5, PXDN, TMPRSS4, SERPING1, CCDC178, SEPTIN7, RPIA,
SND1, PTMA, VAT1, PRRT2, CSF2RA, MYCL, TNFAIP8L2-SCNM1, SLC29A2, AGPAT5, NAA16, GTPBP2, ITPR3, RHBDF1, MMD, FMNL1, PGBD1, IMPA1, AXIN2, PRDX1, SSH1, SLC2A3, RNASE12, PCDH17, SGO2, TGFB1I1,
PKDCC, HES4, BAHCC1, MYLK, LGR4, EBF4, TCF7L2, NEXN, CFL2, MAPRE1, PLA2G4A, MARCKSL1, SERPINF1, CHRAC1, SEMA4F, ASAP3, AADAC, ADIPOR2, CCT4, STON1, CCDC112, GALNT18, NUDCD1, GNAS, CFH,
PCNA, MMP3, GRAMD1B, RFTN1, B3GNT2, PLAU, UVRAG, ARID3A, PGPEP1L, EXTL2, DYNLL1, JUP, TNS2, RBM25, EIF5B, GALNT12, ADAMTSL4, NECTIN2, TNS3, ELOVL5, TTC27, SLC25A1, ABCC8, MEMO1, MSN,
RPS6KA3, KRT222, CPNE2, SEC23A, TOPAZ1, B3GNT5, ZNF850, GRHL1, PDGFRA, PDE3B, AJUBA, CBFA2T3, LSM6, ANXA2, KIAA1549L, ARHGEF17, DNAJC10, ZNF239, IQGAP2, TNPO3, BZW1, TPM2, PCBP1, PHF23, SEC24D,
TBX2, MICAL1, VCP, C1QTNF6, CKMT1A, NAXE, SLC8A1, CLTCL1, MCM6, ALDOC, NEFH, ZNF141, CACNG7, ARHGAP11A, MICB, NRBP2, LYSMD3, ILK, MTF2, FGF13, SIPA1L2, LRRK1, ARHGEF25, U2SURP, NEBL,
RHOQ, FAM78A, PPT1, TMEM123, KLHL3, CCT8, FST, FZD7, MTA2, MRPL30, RFLNB, PAG1, CACNA2D2, MPLKIP, SMU1, CCDC82, SYDE1, PLP2, ECH1, C2orf72, COL5A2, TAX1BP3, LRIG3, PFN2, SAMD5,
ASXL3, GEMIN5, TRMT11, CORIN, ATAD5, IL1RAPL2, IGF2BP3, CC2D2A, B4GALNT4, WDR45B, NT5C2, CHMP4C, MIB1, NUP54, EML2, RTN4, CLSPN, C1QL1, RAB34, PHF20, METRNL, NRDC, BCAP29, UBA2, PET117,
DGKH, RPS23, CDC37, ASS1, FAM219A, OSBPL3, NME1-NME2, SRSF9, ARHGDIA, AP1S1, BCAM, TM9SF2, XPR1, CLK3, SRSF2, CP, NPAS1, STARD9, PPA2, CCHCR1, CHML, TTLL4, CHORDC1, FBXO27, OLFM3,
ASPH, RAB32, CDON, LRRC28, HMCN1, KIF5B, TGM2, UBASH3B, TPD52L1, LPIN3, ITGA5, RAD50, GCA, GTPBP4, AP3B1, HDAC9, UBXN4, CNTRL, CIB2, PCID2, ABHD13, ACOT9, CYBRD1, GNPNAT1, RAB28,
AMN1, MAP2K6, WDR43, C8orf58, NCBP3, F2R, ZNF618, ANXA6, MICOS10-NBL1, APPL2, STK39, RPS12, ZNF214, PSMA3, PXDC1, PEG10, MAPK6, GALK1, AMIGO2, ZBTB33, DNAJB2, PLAGL2, SEMA3C, FBN2, YWHAQ,
TMEM236, GYG1, NLGN3, C1orf174, ANKRD34B, MAP7D1, SERPINH1, S1PR2, METAP1D, SINHCAF, HOXA11, CTNNAL1, MYOF, SLC1A3, SLC39A1, PITPNC1, COL1A2, PLAUR, EHD4, PATZ1, MNMIP1, PTPN14, CLASP1, SEPTIN11, PPME1,
COL6A1, EML4, FUBP1, LYN, TMEM168, SLC25A23, CKS1B, FGD6, ERBB4, SLTM, MAST2, SEMA3D, ROCK2, ARCN1, PTP4A2, EPS8L1, SBF1, TSPAN9, PSMA1, MMP15, AADAT, PGM2L1, KNOP1, SH3PXD2B, PTTG1,
CISD1, FLNA, MRPS5, NUDT5, CAPZA1, CHST15, THEMIS2, CACHD1, ADAM19, OSR2, SYNGR3, PRKAR2B, HACE1, MAP9, NOVA2, STOM, DHX57, SEPTIN10, NUP205, NRK, TNFRSF12A, ERO1A, DLX1, TUBA1A, TGFBR1,
YWHAE, ATP5MF, PRR11, FGFR3, NDRG3, PPFIBP2, POSTN, BUB1B, TRPC1, PYGO1, ZNF286A, TMC7, RARS2, SULT1C4, ATAD2, SRFBP1, KPNA2, MFAP2, VCAN, RHOU, SLITRK5, HMGB3, ARLN, GRIK5, EVI5,
ZEB1, NPTX2, NLRP2, MICU2, SREBF1, SRSF4, PDLIM2, DUSP6, IL10RA, TMEM256, PSMC3, PDE9A, IDH2, CRACD, EFHD1, NFKBIA, RASA3, GGA2, SRF, RCOR2, MYCBP2, NR2F1, LMO4, GLO1, GLS2,
RRM2, SYCP2L, MTCL1, HDGFL2, CD9, LIN28B, NEDD9, TPM4, IL4R, RBMS1, SCARA3, SRSF11, MCRIP1, SOX15, ABCG4, TRIM6-TRIM34, HOXC11, MANSC1, LARP1B, MAP2K1, SAMD4A, PAQR5, ZNF570, F2RL2, ZNF697,
CD24, ZNF273, CARD16, MRPS23, COLEC12, EPHA7, FAM171A1, IL17RD, MAP4K5, ZNF91, CA12, SSU72, ANP32A, LSM4, FOLH1, RCC1, TOM1L2, PPIL1, PREX1, DPYD, KLHL7, FOXL2, DACT3, HES6, LZTS1,
PRPF40A, ROBO2, ZNF595, CDK2, BEND4, SYF2, ANKS6, MGST1, GALNT9, FOXO1, HOXB7, HMBS, PDCD10, RALGPS1, GINS1, ST13, CACNA2D1, HDAC7, HOMER2, ERCC3, P4HA1, FLNC, SLC5A6, PRRC2C, WASHC4,
PODXL2, CDCA7, ACSS1, OSBPL6, FANCC, CALM2, ELAVL1, CCDC92, SLC20A1, PPP1CC, FBXL16, NME4, EIF3M, MEIS3, ZNF718, CHEK2, GDI1, EBNA1BP2, ABCC6, SEMA3F, SLC22A31, XCL1, MORF4L1, HELLS, GALNT17,
TUBB3, GDF11, ENY2, LNX1, AKT1, ARL5B, FBLIM1, HACD1, COL15A1, SMIM13, E2F4, ADAM11, VOPP1, MLLT10, ARG2, CDH22, VASH2, E2F8, TBC1D23, CALU, COQ2, PROM1, PHLDA1, DLG5, CARD18,
APAF1, HOXC12, SVIL, SNRPD2, GSN, PSMB5, GNAI1, HILPDA, TARDBP, GLMN, CD36, ZNF117, PDZD2, GJA1, SLC35F2, TOMM40, PLCB1, VASH1, ADCY7, FOSL2, CDX2, ZNF480, HSBP1L1, MEST, GPR161,
KLHL23, YBX3, PKM, MVD, CYP4F22, LTBP4, RIMKLA, FAM171B, ARHGAP45, GMFB, TXNDC9, IL27RA, PLIN5, MPND, SHANK3, CNTLN, STXBP3, MYO9B, BCL6B, RGS22, YWHAZ, EIF2B3, NBPF15, PSMD1, APBB1,
TGFB2, CHD6, PPP1R3B, CAMKK2, NOD2, RLIG1, GPR180, CSNK2A2, PDGFB, SUCNR1, ANKRD49, ADH5, CTPS2, DDX23, FAM171A2, RAP1GDS1, CYRIB, SCCPDH, BTNL9, BAIAP2L1, PLEKHO1, PCDH10, ZNF146, SYT1, CPNE7,
STEAP1, CCT6A, SGTA, KDELR1, AP1M2, CHD1L, ATP11B, RDH11, GABRA5, GDNF, SKA2, HEATR6, TSPAN33, CAPN6, FAM162A, CTDSP2, DOCK8, LOXL4, PHF10, RGPD5, IGF2BP2, CLU, GBE1, GMPPA, HDGF,
CERK, CCR1, LASP1, NPEPPS, CALN1, EXOSC8, SRRM1, MSH6, SRSF3, SBF2, NFATC4, NUP37, SMC3, MPST, HUNK, C1GALT1, LATS2, PLCG1, FABP4, CHAF1B, SLC25A15, MMP10, CLCN6, FKBP4, PPP4R1,
PDPK1, ADAM9, BAG2, KIF5C, METTL5, SLC39A7, DDHD1, NOL11, XPO1, DZIP1, ANKLE2, HSPE1, HNRNPR, PSMB6, SSRP1, FARP1, DHRS2, ABCA7, HMGB1, BRINP3, FSD1, COPS6, PTPN11, ACLY, PPP2R1B,
TM4SF1, SLC2A1, GJD3, ADAM23, AGGF1, SLC25A24, SSB, TMSB10, BIRC2, CCT7, LINGO1, EIF4G2, ALS2, EIF5AL1, FAM168B, NAMPT, ADNP2, TUBB4A, QTMAN, ISL1, SNX16, SRPK1, CCT2, JPT2, STARD4,
KCNQ2, EID2, ATPAF2, NDUFS5, COPG2, ELOA, EEIG2, FNBP1L, KCNH8, RANBP1, SCN5A, TRPM7, SCN4B, ATP1B3, CAVIN1, PKP4, UCHL3, FEZ2, GSTP1, CCNB2, KLF8, ADGRG6, PDAP1, COL6A3, APOBEC3B,
FZD6, MRC1, UFL1, COG6, TPI1, RET, PPP2R3C, ANXA5, SNX7, CSE1L, SCGB1D1, B4GALNT1, SLC16A9, TRPM4, COL4A2, ZNF569, ARF6, ARFGEF2, CDC123, UTP18, ELOVL3, GLIPR2, NPPC, KCNN1, IGLON5,
FHOD1, HDHD5, ADAP1, IDH1, USP48, THBS1, TXNRD2, SNAI2, VANGL2, PSMD11, CHD3, HCFC1R1, WWTR1, C12orf75, WIPF1, CPT1C, AFAP1L2, AGAP2, F2RL1, MTAP, SUPT16H, PARPBP, NOP56, TMEM88, LRRC20,
LIPG, SELENON, KREMEN1, VAPA, SLC25A2, SURF4, CYTH3, CD74, CACNA1G, EFR3B, KCNT2, ZNF280A, SNCB, GRB14, HMGCS1, MGAT5, CASP4, SGTB, ANKRD27, COL1A1, ELOVL1, LOC102724023, PLS3, GNG11, CAPN12,
ANP32E, KPNA3, HNRNPD, MYO1E, ACTR3, DCDC1, PIGF, HIC2, NUP133, IGSF3, ZNF616, NOVA1, FOCAD, HLA-DRB1, GLI2, PGGHG, ZNF385D, NUDT12, PXMP4, DNMT3B, COPB1, RNFT1, CAPZB, TRIM5, VIM,
NUP62, CORO2A, C1QL4, PAOX, NCAM2, HAT1, TEF, CCNA2, ZNF254, AURKB, RGS2, PLAC8, OPA3, UHRF1, IL16, SYMPK, PHKA1, MRPL42, CKMT1B, LGI4, GPNMB, GPN1, BICD2, ZNF761, ILF3,
TYRP1, SOCS2, PALM3, STIP1, MRAS, BCL9, PITRM1, CCDC117, RAB3B, GPRIN3, PSMD14, SOAT2, MINPP1, SEC61A2, TMEM100, GNPAT, LMBR1, ANKRD1, PTPRJ, YBX2, CDK1, ELFN1, HDGFL3, SH3BP4, LHFPL6,
RBFOX2, STXBP5, TMEM47, MIER1, ELOVL2, VBP1, COL11A1, SEMA4C, ADARB1, ZCCHC3, FAM131C, AGPAT4, TUBG2, NPAS2, PIK3C2G, GPR63, C1D, TXNDC5, ELL2, NOTCH2NLC, FOXK2, SEH1L, GRIN2D, SPATA18, EFNA3,
GSDME, RTN4RL1, DCPS, TTC21B, MSANTD3-TMEFF1, HMGA2, ABCA3, USB1, VKORC1L1, TIPIN, TMEM200B, NSD2, SMOX, SLC6A6, TSPAN31, HOXB5, DRAM2, MEX3B, CIBAR1, ARHGEF10, GFY, SGCE, SHROOM3, C18orf54, RNF157,
HYI, CLDN11, SALL4, LMX1B, SGSM2, ADAMTS1, GNB1, ZNF267, RHOBTB1, PRMT1, KTN1, TMEM132A, ERV3-1, VAX1, GPSM2, PM20D1, TMEM35B, PTPN21, MUSK, ANKRD36C, ERRFI1, CHST2, ATP9A, SLC18B1, STK4,
STRIP2, PNMA8A, NAE1, VWA1, EID1, PKN2, LIMD2, CKB, LMO7, MCOLN2, SLC25A12, PREB, FOXC1, SKIDA1, VPS36, NPR2, HDAC5, EPOR, MYH14, TLNRD1, CENPX, ZNF8, TRIML2, PKNOX2, ZNF765,
NCAPH, TOB2, IL21R, FBXO44, FBXO2, OCA2, XRCC6, SARS2, EMC8, CDC20, CALD1, DUT, RNF187, VWA8, FIGN, TAF1B, OLFML2A, FERMT2, ESF1, GNG5, EXOSC9, FBLN1, FAM81A, MAGED2, AMPH,
DHX16, RTBDN, SH3GL3, NUP35, COTL1, ZFP64, SLC9D1, DAZAP2, S100A10, EGLN1, TGIF2, CDK16, IGFBP4, HAUS3, HDAC6, CNNM2, METTL2B, AS3MT, MTA3, PSMC6, TMEM126A, MOB3A, VCL, AP4E1, WTIP,
EZH2, ANKRD18B, PDLIM3, ATRX, PLCXD1, GIPR, NTS, XPO5, RAP1B, OR10A2, BMP8B, EPAS1, SDC2, GADD45B, THOC6, PDGFRB, FIBCD1, FSTL1, MLLT11, CHEK1, PER1, DLGAP5, TYMS, ALDH1A3, LMNB2,
ZNF341, ANGPT2, ADGRE5, CORO1A, PPP3CA, CNBD1, RHOBTB3, CEBPZOS, COL6A2, HIC1, FABP5, MBL2, SLC12A4, S1PR3, ACTN1, SKIC2, BCL9L, FIBIN, ENO1, B3GALT1, NCKAP1, HABP4, RCN3, PRPF8, DSE,
PSAT1, ST8SIA6, ZNF608, UBA3, WDFY1, ANAPC4, TEAD1, RIMS3, DNAI3, GABBR2, TGFBI, NFE2L3, SEC14L3, FAXDC2, TIA1, MCM10, CTDSPL2, CBX5, SLC29A1, FRRS1, PTGES3L-AARSD1, OMA1, SPSB1, RAB31, RFLNA,
SEMA6C, POTEF, DCTPP1, IGFBPL1, FZD9, MEX3A, GLT8D2, FARP2, KYAT3, NR6A1, TSPAN12, CBX1, PAXIP1, GLI1, GPRC5B, A2M, CRABP2, CPPED1, CISH, DGKB, CDH10, SMAD3, FLII, TRIM55, SLC2A6,
LANCL1, ADSL, PPP3CB, CABLES1, COMP, CRYZ, SF3B1, ZC3H13, JDP2, SLC35G1, HIP1, RIMS4, NRARP, KIRREL1, DEK, TMEM126B, ALDH1A1, PSMD7, KCNAB3, HACD3, DLX2, GDPD1, WASF3, ZFAND1, PPP6R3,
SLC44A2, PSRC1, ERH, JAM3, CAND2, TMCC3, ADAMTS2, PHACTR2, ZNF160, ZNF83, HSPA12A, FCER1A, SOCS3, AMOTL2, NFIL3, SMARCA1, PCLAF, MXI1, IER3, ELMO2, MEIOB, TEAD4, ATP2B1, MMP1, RHBDL3,
EFNA2, TCP1, SENP1, UBE2L3, SNX6, CRKL, CEBPZ, SEPHS1, STK25, PBX2, AOPEP, IWS1, FAM89A, EHD2, CCN2, PLEKHB1, COL16A1, UBE2G1, PTK7, CHD7, LRRC8C, PIP5K1A, AHRR, DNAJB13, EEF1D,
KLF7, ASPM, NUP85, PCDHB11, UBA1, BUB1, HPCAL4, TM4SF18, TSPAN5, GATA2, AGRN, PDE4A, YWHAH, TBC1D30, KLHL22, PPP3R1, DNM3, SRP54, TCF7L1, SLBP, H2AZ1, TMED5, FAM135A, GJA5, SERPINB9,
CUBN, SLC30A3, ATF5, AKIRIN1, NR4A3, PDZD4, CXCL11, PTPMT1, FLOT1, SLC67A2, NOP58, HSCB, AFAP1, LIMA1, HTR1A, APOE, GAS7, SLC17A7, SWAP70, POLR3G, MYL6B, MSI1, SPINDOC, XRCC5, CDC26,
TACC3, CNN2, AFG2A, NIPSNAP1, GLCE, TUBD1, STXBP1, LDHB, ZNF800, DLAT, SERPINB1, LRRC3, CYB5B, TUBGCP4, PDE3A, SMARCB1, PPIA, MOB1A, BASP1, BCAS3, TSPAN18, DOCK11, CENPI, DDX3X, NCOA3,
AHNAK, SPPL2A, IGF2BP1, RIN2, PFN1, HYCC1, E2F6, NDUFA9, EIF3B, DDX1, RALGPS2, GAREM2, AIMP1, ANKLE1, SLC40A1, MAN2B1, PTGES3, SLC7A6, MTCH2, PAICS, BID, SPARC, ASAP2, SUN1, NCAPG2,
HAUS1, CYP27C1, GPR4, TEX15, KDM1A, HMGA1, CGNL1, ACTN4, PRPS1L1, HNRNPA1, UBE2E3, CTSV, MITD1, POLE2, SNRPG, ANKRD50, RASL11B, CUEDC1, ATP1B2, CRLF3, KCNK6, SRSF1, NIP7, TDG, VMP1,
DIRAS1, CGN, SRP9, HNRNPH3, SOWAHC, MIA3, TMSB15B, CIART, SHKBP1, NXN, SLC66A3, ZNF322, CENPV, C19orf12, SAP30, IFIT1, ARHGAP19, PPARG, DARS1, MLXIPL, NRAS, JPT1, CCR3, WWC2, YBX1,
NYNRIN, ANXA1, AURKA, ZNF212, DUS4L-BCAP29, EIF3G, CA14, NAAA, PTPN12, LMCD1, SLC10A4, TUBGCP3, STRBP, NDNF, FLOT2, SYDE2, C2CD3, HDAC1, PLEKHA5, ARRB2, TBC1D16, ATG16L2, MATK, SLC44A1, IMPA2,
TIMP2, KLHL29, MYPN, RNASEH1, SNX10, IDI1, ITGAV, FAM43B, GYG2, NFAT5, LONP1, SERPINE1, ERI1, ZNF664, RADIL, KPNA6, PTGR1, LDHA, SH3RF2, FDPS, NFE2, PAQR9, CDR2, SUGT1, KCNG1,
FSCN1, IFITM1, NIPSNAP2, DKK1, FYN, TSLIG3B, PAPPA, PKN3, NAP1L1, BST2, SLC25A3, DENND10, EYA4, CNTNAP1, MOB4, RUSC2, MARCKS, DHCR7, CD68, GLRX3, USP53, RBBP4, ITGB1, CNTFR, SPRY1,
ARHGAP8, NT5DC1, ARHGAP12, BCL2L1, PDE4D, SNRNP40, ZIC1, RTL10, PARD6G, PDCL, SORBS3, PDE5A, RPS7, BBS7, MAP1B, RBBP8, DDR1, HCN3, ID4, ZC3HC1, CAPN2, MRPL19, PIK3C2A, PLPPR3, NDUFC2,
STYX, ZNF708, TNFRSF10D, IFIT2, TNNI3, SNX8, ADM, PLIN4, SMC6, BAX, CYCS, CRTAP, COBLL1, LTBP1, PTGES3L, PKMYT1, CCNI, ADGRB1, MSANTD3, CHSY1, DKK3, PLEKHH2, HSPB1, RASGRF1, CEACAM1,
PTCH1, DDX18, ATAD3B, PICALM, CFAP57, TIMCC, PPP1R14A, QPRT, CCDC181, HES7, UBQLN1, CCDC88B, STK32B, GNE, MAD2L1, MRPS15, MYBL2, TBX1, JMJD6, HIF1A, EWSR1, PROSER1, QKI, ITPRID2, SLC17A5,
TRIP10, IKBKE, SCRN1, XKR5, DYNC1I2, LNPK, SH2D5, NFATC2, GMEB1, FLRT2, SNTA1, LUM, GCNT4, MAP3K14, CCRL2, NDUFB10, CRY1, CCDC88A, IPO5, TUBB, GFPT2, PGAM4, PALM, SF3B2, LRRC4B,
ATIC, NUAK1, ABR, ADD2, SOX4, PUS7, MTMR9, CCDC18, PRAME, DYNC2H1, GMNN, PLIN2, PTPRF, TAX1BP1, IPMK, MYL9, CH25H, MORF4L2, HPS3, STAM, ANKRD36, PCDH9, PWWP3A, NUP107, ARL4D,
TRIM58, ZFP36L1, ZBTB5, SLC1A1, ARL6IP6, GSG1, NUP93, CEP41, SEPTIN2, PFDN4, PLCG2, ZFP69, FAM9C, RPF1, PGK1, UBE2K, RNF152, KITLG, ZNF853, EMP1, COL4A1, BAZ1A, SAMD14, DOK6, GRIA4,
CDS2, WDTC1, MRE11, ZNF136, BPGM, UBE2V1, CEP57, TMC6, KLF10, DLK2, CPA1, ZNF675, PPIG, SLC35F3, SMIM30, NID2, ANKRD36B, EPHA2, KDM4A, PPARD, CCZ1B, NT5DC2, GNG4, NEDD1, SDC1,
RASA2, PALM2AKAP2, PSMA4, PALMD, PSMC4, HOXB6, ITPRIPL1, UFD1, VEZF1, PTGS2, ABCA1, PELI1, NUP42, UBE2C, CNTN1, NKD1
